# CBX2

Organism: Homo sapiens
Source: Harmonizome dataset CM4AI KOLF21J CRISPRi Gene Perturbation Atlas
Set type: gene perturbation
Association: gene-gene perturbation associations by differential expression of gene A following perturbation of gene B
Measurement: gene expression by RNA-seq

chromobox homolog 2. This gene encodes a component of the polycomb multiprotein complex, which is required to maintain the transcriptionally repressive state of many genes throughout development via chromatin remodeling and modification of histones. Disruption of this gene in mice results in male-to-female gonadal sex reversal. Mutations in this gene are also associated with gonadal dysgenesis in humans. Alternatively spliced transcript variants encoding different isoforms have been noted for this gene.[provided by RefSeq, Mar 2010] (NCBI Entrez Gene Database, 84733)

Increased expression (304):
PKP1, UGT2B7, HNF1B, GTSF1, CPLX1, MNX1, CCDC92, SHOX, PCDHA5, P2RY2, SIX3, LRRIQ3, TRPV5, TNFRSF13B, ACOX2, OLIG1, CLIC5, ABCC11, SAPCD1, SPATA31H1, DNAH1, CHTF8, SPATS1, TRAF3IP3, NLRP14,
SLC28A1, PSD2, ZC2HC1B, WFDC11, F7, ADAMTSL5, OR13C3, GUCY2F, ATOH1, ANKRD34A, FBLN5, PAX8, PAX9, RDH16, GIMAP4, TUBB1, RAPSN, TNFSF10, MYCT1, ABRA, MTTP, FXYD3, PTGER2, SP5, BTBD16,
HMX1, LOC105378220, ITIH3, PRR22, PRDM1, TLDC2, CHRNA10, GPAT2, ATP1A4, ASGR2, MUC20, TDRD6, RGPD3, NEUROG3, NPR3, PRDM13, CHD5, GALR3, TMEM184A, UBE2NL, IL18R1, GJB4, COXFA4L2, ALX4, TRPC7,
APOBEC3H, TMPRSS4, GCSAM, CLEC6A, ASIC3, GPR85, SBSN, GLI3, EXOC3L1, MYOT, UNC93A, HAO2, CIMIP2B, CIMIP4, TEX53, LOC124906010, TMEM238L, SERTM2, CFAP107, MEIOSIN, SPDYE9, AJM1, PLPP4, MATCAP2, C1QL3,
C1QL2, TMPRSS11D, HMGCLL1, SLFN11, CD6, NPAP1, TREM2, CDH5, LIPN, DUXB, CELF3, PRICKLE4, TRIM15, SIX2, PIGZ, OAF, SH3TC1, OVOL3, IL5, DMBX1, OLAH, VIT, PTPRM, PTPRC, PCDHA7,
COX7A1, ZNF99, CYP4A11, ALOX5AP, TMPPE, ALAS2, RGS8, FBXO39, PLCD4, PRSS33, RAD21L1, ZNF703, LRRC25, KCNC2, EXTL1, TBC1D26, IHH, CALML6, IGIP, FIGLA, PDCD1, ONECUT3, RGS11, DNAH10, B4GALNT2,
PPP1R14D, RGCC, FGR, P2RX6, P2RX1, ANKRD20A1, FBXO40, KLK7, MYF6, ALDH3B2, TPPP2, NOX1, RNASE11, AMN, SLC32A1, HPX, PNPLA1, SLC11A1, MESP1, ACKR3, FADS6, DHH, ESPNL, PIK3C2G, ASCL1,
GPRC6A, ADAM18, CLEC18A, HHIPL2, ASCL2, GRAPL, DRC7, WFDC10A, CHAD, PARP15, ADGRF5, NRGN, HTR4, ZBED6, VMO1, GCNT3, ITGAM, KCNK18, PSORS1C1, BTG4, VPREB3, ZPBP, TSPYL5, ABLIM3, PM20D1,
SLC3A1, FSD2, GPRASP1, GRIN3B, ATG2A, BLOC1S4, B4GALT4, SIPA1L2, ARF3, ZNF750, ORC5, SNAPC3, TSEN15, CEP97, TMEM141, PCYT1A, SEC23A, F2R, MT1F, ZNF773, TBX20, GC, KRTAP13-4, MPL, INPPL1,
SS18L2, FCHO1, B3GAT1, NAA38, HPSE2, ALCAM, ADAMTS7, RAPH1, NDE1, RERE, NCAM1, COPE, DBF4, MBTPS2, VPS4A, CHST2, ZNF141, PGGT1B, AMOTL1, BAG6, SH2D3A, AKAP19, TDP1, ZZEF1, BTBD7,
ALPL, LIMS1, TMEM169, LRRC2, IGSF1, BBOX1, DBP, DPEP3, NLRP2, DLL3, ALDH6A1, IQCB1, ASTE1, PPP1R12B, AUTS2, CWC25, BAP1, CALM2, LRRN2, BEND6, APBA2, FAHD1, FAHD2A, ADAMTSL4, PNMA8B,
FCSK, MYL7, TECTA, GYPE, LSMEM1, SYBU, PLOD1, MT1G, UBE3C, ERC2, FOXK1, DNAJC5, ERICH5, ZDHHC8, NRIP1, ZIC2, GJC1, NGDN, AKR1C3, CTNND1, TRAM2, APAF1, STRBP, AFF3, TRIM13,
TNN, SRGAP2B, DPP10, COL2A1

Decreased expression (147):
TCL1A ZNF25 GPD1L CCDC158 CCDC39 NPM1 MDM2 CBARP ZNF177 KREMEN2 EMP1 CCNP KIAA1614 SYT9 ZBTB40 OCIAD2 MTPAP LIN7A GBGT1 SPATA22 AKR1D1 MC5R OR2A14 RAB17 SCARA5
ZNF365 TBX22 KIF12 EFHB ATG9B DNAI2 ST8SIA4 PTX3 SCG2 BRICD5 TAS2R31 CSDC2 MYH3 ADAM8 HPD SLC4A1 C6orf163 CFAP61 PCTP GLRX5 SLC45A4 NOXA1 E2F4 GARNL3 DRAP1
SCAND3 PCSK1 MANEAL ACTL6B ZNF554 WDR77 ZNF490 PLP2 HMGN4 HNMT NAPG ATL1 ZNF585B ADAMTS3 ZNF570 PYGM ZNF20 ZNF114 ABL2 CD63 GARIN2 POM121L2 MFSD6L NBR1 TBCC
MAPK9 BMPR2 NDUFA5 PCYOX1 UTP25 UBE2N ETFB BBOF1 SLC5A2 MROH6 LRRN1 ABCG2 POLR2H TMEM184B ATP5MK E2F3 BCAT1 RETSAT PPM1J PLCB3 EEF2 GRK6 ATG4B NCKAP5L PTGES3L
CD4 CHST7 LPL PGAP6 CDC73 POLA2 NEK11 OSGEPL1 LIG4 RGPD1 HNRNPA1L2 DOK3 BEND5 CASP8 GRIA1 DHRS7B PLD5 SHISA5 FRMD4A RAD50 ZNF605 TRIAP1 PWP1 GRIA4 RAB3A
PNPO C12orf57 SSR3 TIMCC NR2F6 CERT1 MAP6D1 CLC SORT1 TRIM46 EFEMP1 RAD51AP1 RFT1 C1orf216 SNED1 MTX1 DTWD2 PHF2 RIT1 HAPLN3 ZNF616 CCN1
